Organism: Homo sapiens
Source: Harmonizome dataset GEO Signatures of Differentially Expressed Genes for Viral Infections
Set type: virus perturbation
Association: gene-virus associations by differential expression of gene following viral infection
Measurement: gene expression by microarray

Increased expression (300):
UGT2B17, SSR3, FEM1C, TMEM168, ASH2L, DSG4, MAS1, APH1B, POLA1, TIAL1, QTGAL, LARP4B, PRCP, TNMD, TXNDC9, THTPA, CHMP3, SORBS1, LMTK1, TMTC3, BKGD, BRCA2, PRAM1, GET4, SPAG5,
SVIL, RGS17, PPP2R3C, RIOK3, PTPRM, CYP3A5, DAG1, PARP1, C16orf86, TCEAL8, CHMP2B, NMRAL1, NSUN3, TOX4, PSMD10, LUZP2, KIF17, CASP2, VSX1, YARS1, PLP1, TXNDC12, E2F8, KITLG, GARS1,
CLEC4A, GSTO2, WNT5B, UQCRC2, CDX4, EZH2, RBMX, CADPS, CDC40, USP18, QDPR, TMCC3, DGLUCY, TSPAN14, PPIB, ATP6V1H, MGST3, CES4A, ORC6, TMEM184C, DHX58, PITPNA, MAD2L1, PSMA5, RUNX2,
PDE6D, EXTL2, VBP1, MRPS31, CUTC, MAGT1, PRIMA1, PLCB4, SCARB2, PON2, ADGRA3, MRPL13, IFT52, GTF2A2, MSX2, MYT1L, USP40, MATN2, ARMH2, NECAP2, TOR3A, TRPC5, IL9R, WDR53, DLD,
KIF23, KIFBP, HDIP1, PSMA4, GCSAM, PROS1, MISO1, KIF15, LYPD3, GTF3C3, PDHA1, TARS1, FCGR2B, HACD2, COMMD3, EHD3, CHST14, VRK1, LHX9, TRAPPC1, TYR, SLC34A3, ETFRF1, IFTAP, SLCO2A1,
TLR3, CENPP, DBX1, AMPD3, MMP7, HUNK, QPCT, ANAPC4, PIK3R1, LRRC20, APBB2, KIF18B, MTBP, PPP1R2, ISCA2, VAPA, IFIT2, FANCD2, GGH, NAT1, ENSA, SOCS6, ABLIM2, PDE6A, BTF3,
SNX10, OR10J5, IL1R1, PIGG, PTPRG, SMC5, RFESD, RBPMS, STMN1, LGMN, CBR4, HMGXB4, NUDT9, ATP6V0E1, PDE1A, RCN2, DUT, APPL1, PDCD10, BPIFB3, RAB9A, CCT8L2, SBF2, C9orf152, TTC4,
USP22, HK2, RAP1B, PRPSAP2, NUBPL, RNF113A, CCDC6, RAMAC, CPNE8, TKTL2, SUPV3L1, CGGBP1, SLC35D2, LPAR1, ZNF35, NAGLU, PRDM5, PTH2R, SLC25A13, HAT1, UNC119B, RALGAPA1, EGFLAM, QPRT, TEX55,
PRKACB, MGAT4C, SH3BGRL3, RPP30, CNOT6, TPX2, CENPL, ELP3, C11orf16, CMPK2, TNFSF13B, RAB27A, CAPN2, NPAS1, ARPP21, BORCS8, PRKD1, M6PR, HSD11B2, CCNY, MPHOSPH6, OR5W2, PNPLA2, BEAN1, TRDMT1,
DDX50, SUSD6, NAMPT, CMC1, ACTRT1, NOAZFP, LAMC2, PTPN12, PRSS16, MASTL, CPSF3, KHDC1L, PLEKHA2, RPL5, APOD, METTL5, STXBP5L, TMEM132B, DEPDC1B, AKIP1, APH1A, EIF3C, DTYMK, RRAS2, NT5C3A,
STRAP, CSF3, MTA1, ABCG2, CMC4, ACY3, ARMC10, NUDT21, MITD1, SLAMF9, MLLT3, NUAK2, CELF2, BORA, CEACAM1, ORC1, GLOD4, CCDC141, WASF2, FERRY3, OR2AG2, GABBR1, MFAP3, MOCS2, DMGDH,
TRAK1, ELAVL4, TRMT10B, MELK, NOM1, DENND10, SPINK4, DNAJC13, MEIOC, C1QC, PRIM2, AP3B2, PSMC5, TAB3, SPRYD7, FANCI, RTP4, EHHADH, SNRPB2, SCN8A, ASRGL1, RBL1, ZNF433, MAPKAP1, NIPA1

Decreased expression (300):
NFE2L2, DSTYK, MSRB2, TOMM7, APC, STIM2, FHIP2A, MEF2D, FZD5, TCF25, PPA2, EXOC8, CTDSP2, URB1, VRK3, ATF6, MAX, ZNF827, CDC42EP1, GMCL1, MSL1, YTHDF3, MADD, SETD7, SGSM1,
TRAF4, TNKS2, TBX6, CLPP, TDRD5, DLGAP4, XPR1, ASH1L, TTL, RFFL, CHD1, TAF12, FPGT, TJAP1, OTUD4, FBXO42, GLRA4, GPR146, TENT5A, CFAP57, APBA1, TANC2, CHORDC1, C1orf146, ZFR,
AMMECR1L, POLR3E, BTBD10, PPP6R3, SETD5, KMT5A, TMEM163, RWDD1, MED25, CTNNA1, ALKBH5, MTMR3, ROMO1, UBE2F, DYRK1A, WDR13, EMD, MIF, SPATA2, CMTM8, DDIT3, CDV3, SPG11, ZBTB11, CYP4V2,
MMRN1, NMT2, SLC6A18, ATXN2, MALL, TMEM184A, TRIM62, ELOVL7, ACAD9, FOXF1, SLC37A3, KBTBD2, SMOX, METTL16, KANK1, ZMAT3, SLC30A7, PDRG1, TMEM50B, TAF1C, EXD1, TBX1, KIF1B, HMGN1, STK35,
IRX2, TMEM41B, CDC25B, ARHGAP12, TOGARAM1, CNFN, MAPK7, ANKRD33B, MIA3, ZNF48, JAG1, EMB, ZNF780A, MAP3K4, BLTP3B, GOLM2, ATG16L1, IPO7, ASB14, RDH10, ZDHHC6, UACA, CHML, FBXL7, TAF15,
PDIA6, OPCML, RUBCN, PDE1C, TIMM9, BTBD9, DCAF12, DYNLRB2, LPCAT1, RALGDS, PHF23, MTSS1, REST, HIVEP3, CACUL1, ZNF326, MYB, NIPBL, BRWD1, MAP3K2, SH3GL2, NFAT5, NAPA, CHCHD4, STAMBPL1,
CHTF8, TENT4B, SLAIN2, UTP4, TOR2A, SREBF2, TIMM13, SERPINE2, TAL1, OVOL1, TLCD4, MOCS3, SLC60A1, PBLD, CLPB, HOXB8, DIXDC1, BAZ2A, TSTD2, IPO5, ZNF597, CDR2, CREBBP, DDAH2, SOCS5,
BTAF1, HNRNPH3, KRT23, LAMP3, KANSL1, MED17, UCK2, DHRS13, HUWE1, ABCC2, CHCHD10, PUSL1, TGIF2, EXOC6B, CLDN15, SRF, PCDH8, MPZL1, LDHB, DDIT4L, NKTR, HAPSTR1, DESI2, RTL5, MEX3B,
AHSA1, BRAF, PFKFB2, PSMD6, MARCHF9, GARIN2, FAT3, ERF, ZBTB40, MRTFB, SULT2A1, SMAD5, CHST11, PIK3C2A, GSTM1, ERCC8, EPOP, LRRN3, BLTP2, RER1, ZNF175, TMCC1, PTPN14, SALL3, H2AC16,
NUDCD3, MDM2, ZNF644, CREB1, TMED9, SLMAP, DNAAF9, SLC5A3, NRP2, NR2F2, MRPL21, SLC5A6, NOP2, ING2, PSME4, PLXNB1, USP9X, FEZF2, LGR5, IFT140, PRKD3, CPEB3, SNX31, BOLA1, CREB3L2,
RNF19A, UBE2A, GLCCI1, CIB1, PKDCC, MAGI3, SYT13, CFHR1, PPM1A, FAR1, PCNX2, TRIM65, TIMP2, KCNJ8, CDC5L, ZSWIM6, IGF2R, DCUN1D2, LCMT2, DLG1, RASSF9, TBC1D20, NR3C2, SCFD1, PKP2,
MEX3C, KDR, FADS3, HIPK2, ITFG1, INA, HDC, RPIA, NCBP3, ANAPC11, MBTD1, PTGDR, VGLL4, RCC2, FZR1, SNX27, SPG7, LRRTM2, HTR1B, METAP1, DUSP11, WFS1, ATP2C1, GPRIN3, ISY1-RAB43

Gene list: A-Vietnam-1203_CIP048_RG3-2004(H5N1)PB1-F2del_1day-MOI-10^3_None_GSE43302
Study: GSE43302
Link: http://www.ncbi.nlm.nih.gov/geo/query/acc.cgi?acc=GSE43302
